# LJP006 MDAMB231 24H-AZD-8055-0.12

Organism: Homo sapiens
Source: Enrichr library LINCS L1000 Chem Pert
Set type: genes differentially expressed after treatment with a drug or compound
Resource: https://clue.io/

Up-regulated or higher (32):
- AHNAK2 (AHNAK nucleoprotein 2)
- ASS1 (argininosuccinate synthase 1)
- CBLB (Cbl proto-oncogene B)
- CHMP5 (charged multivesicular body protein 5)
- EFNA1 (ephrin A1)
- EIF4B (eukaryotic translation initiation factor 4B)
- EPAS1 (endothelial PAS domain protein 1)
- FN1 (fibronectin 1)
- GAA (alpha glucosidase)
- GJA1 (gap junction protein alpha 1)
- HBP1 (HMG-box transcription factor 1)
- IRS2 (insulin receptor substrate 2)
- KLF9 (KLF transcription factor 9)
- KLHL24 (kelch like family member 24)
- KRT19 (keratin 19)
- LDLR (low density lipoprotein receptor)
- LOC100272216
- PBXIP1 (PBX homeobox interacting protein 1)
- PDE4B (phosphodiesterase 4B)
- PGGHG (protein-glucosylgalactosylhydroxylysine glucosidase)
- PLAAT3 (phospholipase A and acyltransferase 3)
- SFTPA2 (surfactant protein A2)
- SFTPC (surfactant protein C)
- SH3BP5 (SH3 domain binding protein 5)
- SLC7A11 (solute carrier family 7 member 11)
- SPARC (secreted protein acidic and cysteine rich)
- SPTLC2 (serine palmitoyltransferase long chain base subunit 2)
- SQSTM1 (sequestosome 1)
- TFPI2 (tissue factor pathway inhibitor 2)
- TPP1 (tripeptidyl peptidase 1)
- TRIP6 (thyroid hormone receptor interactor 6)
- VAT1 (vesicle amine transport 1)

Down-regulated or lower (46):
- CENPU (centromere protein U)
- RHCG (Rh family C glycoprotein)
- MT1M (metallothionein 1M)
- TUBG1 (tubulin gamma 1)
- RFC3 (replication factor C subunit 3)
- FEN1 (flap structure-specific endonuclease 1)
- ZBTB18 (zinc finger and BTB domain containing 18)
- SCGB2A2 (secretoglobin family 2A member 2)
- ZWINT (ZW10 interacting kinetochore protein)
- MED21 (mediator complex subunit 21)
- EZH2 (enhancer of zeste 2 polycomb repressive complex 2 subunit)
- DDIT4 (DNA damage inducible transcript 4)
- H4C3 (H4 clustered histone 3)
- BNIP3 (BCL2 interacting protein 3)
- CCNA2 (cyclin A2)
- ASRGL1 (asparaginase and isoaspartyl peptidase 1)
- KLF4 (KLF transcription factor 4)
- ASNS (asparagine synthetase (glutamine-hydrolyzing))
- ICMT (isoprenylcysteine carboxyl methyltransferase)
- CCNE2 (cyclin E2)
- FBXO9 (F-box protein 9)
- HAT1 (histone acetyltransferase 1)
- CDC25A (cell division cycle 25A)
- HSPH1 (heat shock protein family H (Hsp110) member 1)
- CEACAM7 (CEA cell adhesion molecule 7)
- IGFBP2 (insulin like growth factor binding protein 2)
- ENO1 (enolase 1)
- CEBPG (CCAAT enhancer binding protein gamma)
- PLBD1 (phospholipase B domain containing 1)
- IGKC (immunoglobulin kappa constant)
- DTL (denticleless E3 ubiquitin protein ligase adapter)
- PRKCH (protein kinase C eta)
- FABP5 (fatty acid binding protein 5)
- DNM1L (dynamin 1L)
- PCNA (proliferating cell nuclear antigen)
- GINS2 (GINS complex subunit 2)
- LMNB1 (lamin B1)
- SLC26A2 (solute carrier family 26 member 2)
- MYBL2 (MYB proto-oncogene like 2)
- PLAC8 (placenta associated 8)
- ING2 (inhibitor of growth family member 2)
- FABP1 (fatty acid binding protein 1)
- POLE2 (DNA polymerase epsilon 2, accessory subunit)
- SLC30A1 (solute carrier family 30 member 1)
- CDC7 (cell division cycle 7)
- RCAN1 (regulator of calcineurin 1)
